Organism: Homo sapiens
Source: Harmonizome dataset NIBR DRUG-seq U2OS MoA Box Gene Expression Profiles
Set type: drug perturbation
Association: gene-drug perturbation associations by differential expression of gene following drug perturbation
Measurement: gene expression by RNA-seq

Increased expression (119):
RPLP2, APRT, UBA52, GSTP1, FAU, RPL37A, NDUFA11, COX8A, RPL18A, HMGA1, RPS15, ROMO1, NDUFB10, S100A2, ATOX1, RPL18, KRT81, RPS5, RPLP0, S100A6, EIF5AL1, CDC20, HSD17B10, SNX8, IGFBP6,
C19orf33, MLF2, SNRPB, RPS7, MYL2, COX6B1, BLVRB, UQCR11, SSR4, MFSD2B, DDIT4, POLR2E, RPS11, AP2S1, PSMB3, RPS29, PEX14, GALE, RPL28, PRMT1, KRT18, THOC6, MFAP2, UPP1, RPL15,
PPDPF, BOP1, SNRPD2, NDUFA9, ZNRD2, PHPT1, TINAGL1, ECI1, RNF187, BCAR1, JOSD1, MAPKAPK2, CIB1, UBC, SSNA1, NDUFA13, RPL35A, MPG, RPP21, TMEM9, TIMP1, NPPC, S100A9, RPS27, PYCR1,
NDUFA3, TMEM205, COX5B, GNG5, RPS16, MAP7D1, METRN, MTLN, HSPB1, TAF6, TRAF7, CCNI, KRT80, NHP2, GADD45GIP1, MVP, POLR2L, UQCC3, PTOV1, MT1X, TMEM258, MT1E, UNC13D, NDUFS8, TMEM101,
AP1M2, PGP, HDGF, NME1, LAMTOR1, PDLIM4, NOC4L, MICOS13, COMMD4, AP1S1, IFITM3, SPANXB1, ZBTB11, PDZD2, CCL26, PPP4C, SNU13, TNNI3, DNLZ

Decreased expression (114):
TAF9, DHRS2, CFL2, STARD4, TAF7, LAMTOR5, TARDBP, ELAVL1, CCDC47, ST13, RPL4, SLTM, ACTG1, UNG, RBM3, SDF2, KCMF1, SRSF9, MAGEA1, SPPL2A, RAN, STMN1, PDIA6, EIF4A2, NFKBIA,
RAB5IF, C14orf119, HMGB1, MAGEA12, ALDH9A1, SFPQ, HNRNPD, TUBB6, HNRNPAB, CLPTM1L, SUMO2, HNRNPA2B1, TPR, TMEM248, XPC, WLS, DYNLL1, MAGEA3, PCLO, SAP30, ZCRB1, MTHFD2, TPT1, S100A10, GNL3,
PCID2, ATP6V1G1, ERH, RPL12, TMED10, RPL11, NDN, TMEM14B, PRPSAP1, PTS, XAGE1A, WHR1, EIF3M, PRAME, FTH1, TXNDC5, MAGED1, HSBP1, BEX2, CCNG2, TMED9, HERPUD1, GOLGA7, RPS20, UBR5,
TAF11, TOR1B, MCM3, EBNA1BP2, PLA2G12A, ID1, WDR82, MTMR4, CIAO2A, APMAP, PURB, ANXA5, LYSMD2, LAPTM4B, TMEM98, COX7A2, SNAPC1, ANKRD40, MAEA, TMEM230, SLC39A9, TIMM8B, COPA, MEAF6, CCT6A,
SMIM10L1, UBE2E3, HNRNPA3, TLNRD1, RPS4X, NAB1, TPM1, WTAP, TMEM161B, CBX1, EIF1, PTPMT1, TSPAN5, TM2D2

Set: AE-67-FF84_0.1uM
Dose=0.1uM, 4-(4-(3-(Trifluoromethyl)phenyl)-2-thiazolyl)benzoic acid, Retinoid RXRalpha Agonists;Retinoid RARalpha Agonists targeting RARA, RXRA (Novartis, 1483724)
Link: https://pubchem.ncbi.nlm.nih.gov/compound/1483724
